Organism: Homo sapiens
Source: CM4AI KOLF21J CRISPRi Gene Perturbation Atlas, Harmonizome

Up-regulated genes (282):
FAM229A, LANCL3, LRRN4, PIGP, AQP3, TEX101, SYTL4, HEBP2, TFEB, MLIP, SACK1G, NPIPA8, NEK3, GAB3, CFAP47, PAPPA, RHCG, BRPF1, MLN, NPIPB6, WDR54, EBI3, PPM1K, CUX1, UBXN10,
HUWE1, GRM2, TBC1D26, CHIT1, EGR2, NTRK2, CCDC78, ZCCHC12, RIBC1, CLN3, CPB2, PPP1R3A, KCNV1, PAX5, UCN3, IGSF23, ZNF726, DRD2, SLC23A1, GABRD, GPSM3, STMND1, JAML, POU3F2, TRIM36,
SLFN12L, RASL10A, GTF3C6, USH1G, PEX12, IL5, LCN15, CIART, SHCBP1L, ART3, TMIE, GARIN6, ETV4, SLC6A7, CEP295NL, ADPGK, KCNJ11, MYCL, PGM5, CPED1, CLEC17A, SPATA9, TRAF1, SLC38A8, PPFIBP1,
INSL3, ENTPD3, ZGLP1, NPIPB12, ALAS2, FLNA, NSG2, BMP2K, AGXT2, EHD2, PDP1, ADAP1, TMEM184A, SLC38A3, LMX1A, IFIH1, ROPN1L, RHBDD2, PRDM16, MAEL, C11orf96, STAP1, KLK6, TBK1, EDN1,
FAM161A, DDC, OR51M1, SULT6B1, SWSAP1, LCN2, GIPR, THEM5, ETV3L, ADRA2B, SYCP1, EGFL6, MAGIX, CAGE1, TMEM191C, ACSBG2, TNFRSF13B, CD70, ALDH3A1, SMCO4, KIFC2, PRSS27, ZNF711, TONSL, DRC5,
MAT1A, CAPN2, IL17C, MEIS2, SETX, IFITM10, PLVAP, PHF3, PPBP, TACO1, CARD18, PACSIN3, VSTM2L, RECK, THEM6, ADTRP, LRRC31, GBX2, ANAPC15, CLEC4C, GSDMA, NPIPB8, NFE2, GNRH2, CPLX1,
DRD5, DPPA3, BMP8A, JPH1, GRM3, DMP1, SQOR, PPP4C, SLC2A7, RHPN1, TEKT1, TMEM132D, GPR50, SPX, TANC1, SERTM2, CDH22, ZFYVE1, SLC3A2, GPBAR1, ATP13A5, PKM, PHF24, MLANA, CCDC170,
MEP1B, IFNK, FGF4, OR2AG1, APOBEC3H, FMO2, NUTM2B, ZNF451, PTGDR, TBC1D10C, NPIPA5, TMEM71, FAM9C, GJA5, CHAMP1, INCENP, UPK3B, MT1M, WDR45, ABTB1, FAM186A, H2BW2, SPMIP9, ARHGAP15, DCST2,
DHPS, JOSD2, PKIB, CGAS, ROBO4, PIGW, CD93, GSTT2, VRK2, ZFYVE19, TNFRSF18, TPM1, GPR179, EXOC3L1, MUC22, HAPLN2, FNDC9, KRT222, ARIH2, PPP6C, CFAP61, PTTG2, NPLOC4, PTCD3, MYT1L,
CBLB, ADAMTSL5, NT5C1B, SLC36A2, FOXC1, TPPP2, GRXCR1, RBIS, DUSP9, TMEM31, SLCO1B1, FLI1, COXFA4L2, TMPRSS11E, CATSPERD, LGR6, H3C3, S100A12, NPIPA6, MYOC, DOLPP1, USP13, XRRA1, CTBP1, CHRM2,
ACOT1, CWC25, C2orf66, HLA-DMB, A3GALT2, C10orf105, PRSS57, ZNF285, CYP2D6, EFCAB11, TMEM132E, TMEM39A, PARP9, ZNF585A, F2RL2, CXCL14, GREP1, HJURP, HJV, PLN, ATP6V0A1, PDE1B, NOX4, ZAR1, VMA21,
CDH9, H2AC1, ZMYM2, CD22, OSR1, REN, GCOM1

Silenced gene: B9D2
